BRD-K63150726_JTE 907_HCC515_24.0_h_10.0_um
Homo sapiens, Harmonizome dataset LINCS L1000 CMAP Signatures of Differentially Expressed Genes for Small Molecules

Set type: small molecule perturbation
Association: gene-small molecule associations by differential expression of gene following small molecule perturbation
Measurement: gene expression by L1000 assay

Increased expression (67):
LCN2 PROM1 STEAP1 1060P11.3 FKBP5 IGL DNTT NFKBIA CCL20 IL1R2 MPO HSD17B11 FKBP14 AREG CTSD PRR15L ORM1 ZNF331 RHOB SIK1 RGCC CRELD2 TSC22D3 CFD PDZK1IP1
ZBTB16 KRT19 IGKC ASMTL S100P IL1R1 SLPI TNFAIP3 IGKV1-5 MBNL2 ASS1 AGR2 NEB MUC1 CXCL2 LGALS4 IGHM S100A9 PEG3 IGKV4-1 FXYD2 SRPRB SSR1 GLRX OGT
MAOA RRAD DNAJC15 SRGN SPINK1 CXCL5 SCNN1A RAB11FIP1 PYCR1 S100A8 KLF6 TNIP1 KDELR3 CEBPD HYOU1 VNN1 BIRC3

Decreased expression (93):
- HLA-B (major histocompatibility complex, class I, B)
- SPARC (secreted protein acidic and cysteine rich)
- COL15A1 (collagen type XV alpha 1 chain)
- TMEM47 (transmembrane protein 47)
- DNM1 (dynamin 1)
- COL4A2 (collagen type IV alpha 2 chain)
- EHBP1 (EH domain binding protein 1)
- MAP1B (microtubule associated protein 1B)
- TIPARP (TCDD inducible poly(ADP-ribose) polymerase)
- TGFBI (transforming growth factor beta induced)
- CLEC2B (C-type lectin domain family 2 member B)
- DST (dystonin)
- TPD52L1 (TPD52 like 1)
- PTN (pleiotrophin)
- LRIG1 (leucine rich repeats and immunoglobulin like domains 1)
- FGF13 (fibroblast growth factor 13)
- HLA-DQA1 (major histocompatibility complex, class II, DQ alpha 1)
- ITGA6 (integrin subunit alpha 6)
- KRT6B (keratin 6B)
- SERPINE2 (serpin family E member 2)
- LUM (lumican)
- SMAGP (small cell adhesion glycoprotein)
- MMP12 (matrix metallopeptidase 12)
- GEM (GTP binding protein overexpressed in skeletal muscle)
- RAD23B (RAD23 nucleotide excision repair protein B)
- FHL1 (four and a half LIM domains 1)
- IGFBP5 (insulin like growth factor binding protein 5)
- NTS (neurotensin)
- FHL2 (four and a half LIM domains 2)
- LEF1 (lymphoid enhancer binding factor 1)
- AXL (AXL receptor tyrosine kinase)
- AP1S2 (adaptor related protein complex 1 subunit sigma 2)
- ETV5 (ETS variant transcription factor 5)
- TMSB15A (thymosin beta 15A)
- RND3 (Rho family GTPase 3)
- GNG11 (G protein subunit gamma 11)
- SPRR1A (small proline rich protein 1A)
- MYBL1 (MYB proto-oncogene like 1)
- DUSP4 (dual specificity phosphatase 4)
- ALDH1A3 (aldehyde dehydrogenase 1 family member A3)
- ARL4C (ARF like GTPase 4C)
- NPTX1 (neuronal pentraxin 1)
- CCN1 (cellular communication network factor 1)
- CNN3 (calponin 3)
- DUT (deoxyuridine triphosphatase)
- GPR37 (G protein-coupled receptor 37)
- SERPINB5 (serpin family B member 5)
- CCL2 (C-C motif chemokine ligand 2)
- TNC (tenascin C)
- FZD7 (frizzled class receptor 7)
- IFI16 (interferon gamma inducible protein 16)
- MTCL1 (microtubule crosslinking factor 1)
- HLA-C (major histocompatibility complex, class I, C)
- TUBB2B (tubulin beta 2B class IIb)
- REEP1 (receptor accessory protein 1)
- TRIP6 (thyroid hormone receptor interactor 6)
- GNAS (GNAS complex locus)
- SPRR1B (small proline rich protein 1B)
- SPTBN1 (spectrin beta, non-erythrocytic 1)
- IGFBP7 (insulin like growth factor binding protein 7)
- CD44 (CD44 molecule (IN blood group))
- FOSL1 (FOS like 1, AP-1 transcription factor subunit)
- RAP1GAP (RAP1 GTPase activating protein)
- PHACTR2 (phosphatase and actin regulator 2)
- NRCAM (neuronal cell adhesion molecule)
- HDGFL3 (HDGF like 3)
- GPNMB (glycoprotein nmb)
- DNAJA3 (DnaJ heat shock protein family (Hsp40) member A3)
- TPM1 (tropomyosin 1)
- NPY (neuropeptide Y)
- LGALS1 (galectin 1)
- TMEM158 (transmembrane protein 158)
- IER3 (immediate early response 3)
- MEIS2 (Meis homeobox 2)
- LOXL2 (lysyl oxidase like 2)
- CADM1 (cell adhesion molecule 1)
- MAF (MAF bZIP transcription factor)
- FN1 (fibronectin 1)
- SPOCK1 (SPARC (osteonectin), cwcv and kazal like domains proteoglycan 1)
- CXCL14 (C-X-C motif chemokine ligand 14)
- ATP2B4 (ATPase plasma membrane Ca2+ transporting 4)
- SYNJ2 (synaptojanin 2)
- SOX9 (SRY-box transcription factor 9)
- NIBAN1 (niban apoptosis regulator 1)
- TUBA1A (tubulin alpha 1a)
- COL4A1 (collagen type IV alpha 1 chain)
- SV2B (synaptic vesicle glycoprotein 2B)
- DKK3 (dickkopf Wnt signaling pathway inhibitor 3)
- CTNNAL1 (catenin alpha like 1)
- GJA1 (gap junction protein alpha 1)
- ANXA1 (annexin A1)
- FSTL1 (follistatin like 1)
- CAV1 (caveolin 1)
